Organism: Homo sapiens
Source: Harmonizome dataset LINCS L1000 CMAP CRISPR Knockout Consensus Signatures
Set type: gene perturbation
Association: gene-gene associations by differential expression of gene A following perturbation of gene B
Measurement: gene expression by L1000 assay

Increased expression (249):
CSTA, AQP3, SERPINB2, S100A2, CALB1, ZNF185, MME, NVL, KRT6A, HOXB7, BIRC3, FXYD3, TNFAIP3, KRT13, CETN2, PRKCQ, DEFB1, LCN2, TUFT1, MNAT1, CST7, KLK10, AHNAK2, NSDHL, RHCG,
GNLY, S100A7, CDKN1A, NIBAN1, PDZK1IP1, CCL20, MMP12, IL15, IL2RG, EYA2, CD9, IGLL1, MAL, KLK11, APOBEC3G, CAMK2N1, HSPA2, KCNJ15, ALDH1A3, ACP3, GCH1, TSPAN1, SCNN1A, KRT5, SPRR1B,
CLDN10, CRYBG1, PI3, NDRG1, PRAME, NSG1, F2RL1, SCEL, FLNA, PLOD2, ANXA3, CLTB, EMX2, SLC44A4, UPK1B, BPHL, GALNT3, TACSTD2, TFDP2, YPEL5, LBH, NEDD9, CD59, SLC47A1, PTHLH,
PPP1R13B, COCH, DLD, CXCL1, PERP, HSD11B2, RNF167, STEAP1, CA12, H1-10, RRAGD, NFKBIE, LY6D, FGFBP1, SLC39A4, ITM2C, PSME1, INHBA, FHOD3, ORC4, PLCB1, KLK8, OSTM1, GUCY2C, TNFAIP8,
ACTN1, H2AC6, AOC1, UPP1, SPRR3, WFDC2, MMP10, GYPC, NME5, DERL2, MICA, AAMDC, PSAP, GNPTAB, CIAO3, ZBED2, HOXB6, GPR137B, ADA, CYTL1, MSRB2, FXYD2, DENND1B, S100A8, GPNMB,
NPC2, ODC1, KRT14, LZTS3, EFEMP1, ATP5F1C, CTSC, AK4, RAB11FIP1, SLC6A8, MT1G, H2BC5, H2AC25, MT1X, H1-2, MAGEA3, DNAJB9, MEIS2, MT1F, SLC3A1, CSRP2, KLF10, NKG7, RASGRP1, CD2,
CXCL3, EGLN3, CAV2, PRKAR2B, LTB, AMACR, NUDT4, MPO, ATF3, LAMC2, BAMBI, HS2ST1, PMEPA1, FAM162A, MICB, BLTP2, AMIGO2, VTCN1, PRKD1, GMDS, ACP6, BPGM, XCL1, IRF1, TKTL1,
ENO2, COX7A2L, SLC31A2, GZMK, PLTP, FHIT, NUSAP1, CDH16, TCF21, DGKA, IDI1, CXCL5, SLC12A1, ECI2, TLR3, CLEC11A, DNTT, EAPP, PKP1, TRIM16, ELF3, TLCD3A, KRT6B, CCL5, TCN1,
CDH6, CYP24A1, RGS10, GCA, GZMA, NDN, IFI16, NOX4, CASP4, CTSV, NIT2, AMMECR1, MSLN, TGFA, PSMB9, KLK7, MICALL1, IL1B, ERCC1, C1orf54, KLRB1, VWA5A, MDH1, DIP2C, LAGE3,
MCL1, PRF1, MRS2, YBX3, RWDD2A, KL, BTG2, SERPINB8, SEMA3A, OPTN, ID3, SGCB, CLCA2, CYP4B1, MIPEP, CYFIP2, TRH, POLR1D, WWTR1, SLC38A6, MAPKAPK3, SPRR2B, SLC4A1, CRELD2

Decreased expression (250):
BEX1, MEF2C, RHOBTB3, AZGP1, ASS1, DNAJA3, NTRK2, APOA1, A2M, DCLK1, OLFM1, ADGRF5, CXCL14, TSPAN7, FIS1, HSD17B2, RGS5, TENT5A, CES1, ISG15, AQP1, PMP22, ORM1, MBL2, RNPS1,
CCP110, RNASE1, MAP7, CPE, SPINK1, GRIA2, CTSZ, STMN2, EEF1A2, GPC3, EFHD1, PIEZO2, HSPB8, LMO2, SNAP25, ENPP1, ADH1B, MET, DAAM2, TTR, ZW10, PCOLCE, HMGCS2, SIDT2, RB1,
APOB, MYBPC1, PCDH17, LRP8, INSR, SIRT3, IFI44L, F13A1, SOX11, CX3CR1, MGP, NID1, SFTPB, GPRC5B, ZBTB35, DDX21, RET, SLC75A1, TMT1A, CYP2B6, SLC1A3, DKK2, LY6E, FRZB, PDGFD,
BTBD3, ABCA8, TIMP3, CD93, LMO3, KRT19, FXYD6, NEFM, APLNR, WEE1, ASCL1, FGFR3, ADRA2A, ANOS1, SPINK2, OXTR, HNRNPA2B1, DYNC1LI2, SCD5, CBX1, C4BPB, C4BPA, IKZF1, PIP, RAD21,
TNFAIP6, KANK1, DCN, MELK, CLU, PCDH9, ELN, FGFR2, STC2, ZMIZ1, CALCRL, ZNF160, GATA2, SMC1A, SLC25A15, TDO2, MAEA, AGT, ADCY9, DDAH1, CRABP1, PTGIS, TLR4, TWIST1, APOD,
SLC6A1, CHGB, SETD5, TCTA, REEP1, ACSL5, STK10, APOC3, CRISPLD2, MEN1, POSTN, GSE1, PTN, SERPINF1, CDH11, SFRP4, CRABP2, BRD4, PER3, CACNA1A, RAB14, CLDN4, C3, DPP8, TM4SF4,
ITM2A, EPB41L3, SCGN, F3, EML3, COLEC12, OPHN1, MAN2A1, TENT4A, SFTPA2, SHOX2, CNTNAP2, AHCYL1, AP1S2, PCGF3, NEFH, IGF1, SDC2, CYP1A2, SUB1, TENM3, KRT18, PDXDC1, BST2, GATM,
SGCG, AHR, ZIC1, OGN, ATP1A2, SCGB2A2, RUFY3, DPYSL3, CPB1, ABAT, SPRY1, PSAT1, ITGBL1, SRSF1, MX1, LAMP5, PLCB3, APOA2, MTSS1, SMARCC2, PRKAR2A, IRS2, ACSL1, PHIP, BASP1,
SH3BP4, SRC, CDH5, LUM, DYNLL1, OLFML2A, MARCKS, PRKAR1A, SERPIND1, CTNND2, HNMT, ELOB, EDNRA, XYLT1, KRT7, CHN2, GYG2, MYH11, USP47, CBS, EDIL3, MAP4K3, BID, STEAP3, MDM2,
KDR, SULT1A1, MXRA8, TIMP1, TNNI2, RTN2, SASH1, LONP2, NKX2-1, SPAG16, TNIK, NLGN4X, RGS16, CLEC3B, SYT1, TUBB2B, CD302, TFF1, ABCD3, NR2F1, CTBP1, ETFB, XAF1, ETS2, LPCAT1

Gene set: ESD
esterase D. This gene encodes a serine hydrolase that belongs to the esterase D family. The encoded enzyme is active toward numerous substrates including O-acetylated sialic acids, and it may be involved in the recycling of sialic acids. This gene is used as a genetic marker for retinoblastoma and Wilson's disease. [provided by RefSeq, Feb 2009] (NCBI Entrez Gene Database, 2098)
Link: https://ncbi.nlm.nih.gov/gene/2098
